Organism: Homo sapiens
Source: CM4AI KOLF21J CRISPRi Gene Perturbation Atlas, Harmonizome

Up-regulated genes (208):
ABCA4, ADH1B, ADRB2, AKAIN1, APLN, AQP9, AREG, ART3, ASIC4, ATP2B3, BAG4, BEND2, BIN2, BTBD19, C17orf78, C20orf204, C22orf31, C2orf72, C5AR2, CA1, CBLN3, CCDC187, CD226, CD8A, CDH5,
CELA3B, CHAT, CHRD, CIB4, CLEC6A, CNTF, CNTN5, COX6B2, CPB2, CPLX3, CRHBP, CRYBA4, CSTL1, CYLC2, CYP4F2, DCT, DDX53, DLK1, DMP1, DMRTC1, DNMT3L, DTX3L, E2F2, EDAR, EFHD2,
EIF2S3B, EMP1, EPHA5, ERAP2, ERCC6, ERRFI1, ERVV-1, F7, FAM131C, FAM177B, FAM50B, FER1L5, FER1L6, FETUB, FFAR4, FPR1, FPR2, G6PC2, GCH1, GDF5, GFI1, GFRA3, GFRAL, GJA10, GKN2,
GLP2R, GLT8D1, GPR149, GPR55, GRIK3, GTSF1, HABP2, HAVCR1, HEATR6, HES2, HES7, HMX3, HPR, HPX, HSF1, HTRA4, HUS1B, IL7R, INSRR, IQSEC2, ISL1, ITGAD, ITGB7, ITGBL1, KIAA1755,
KLK11, KLK7, LGALS12, LGALS4, LGR5, LMNTD1, LNX2, LRRC63, MAPK9, MC4R, MCHR1, MEIKIN, MILR1, MOS, MPP4, MYEOV, MYO16, MYO1A, MYPOP, NANOS3, NOX4, NPIPB8, NR0B1, NRDC, NTMT2,
NUP160, NYAP2, NYX, OC90, OLFML1, OR52H1, OR8J1, P2RX1, P2RY2, PAPOLB, PARP4, PCDH8, PCDHGA9, PEAK1, PEAK3, PGA5, PHOSPHO1, PIK3C2G, PIP5K1A, PIRT, PIWIL3, PLA2G2C, PRG3, PRSS36, PTGS2,
PTPRC, PTPRT, RERGL, RFPL3, RGS21, RS1, RSAD2, SDC4, SERPINA10, SGCG, SH2D4B, SHTN1, SIGLEC11, SLC15A5, SLC1A2, SLC28A1, SLC2A2, SLC35H1, SLC6A18, SLC6A2, SLC6A20, SLCO6A1, SMIM22, SMIM5, SND1,
SNX30, SP100, SPATA25, SPEGNB, SPINT3, SPMIP9, TARM1, TBX10, TECTB, TEX52, TGM1, THEM5, TMCO2, TMEM176B, TMEM191B, TMEM212, TMEM65, TOR1A, TRPV6, TSGA13, TSPAN32, TTC16, UGT2A1, USP45, VCAM1,
VCPIP1, WWTR1, ZDHHC19, ZFP2, ZNF485, ZNF560, ZNF586, ZNF98

Silenced gene: KLF14
